Organism: Homo sapiens
Source: KEA3, L1000FWD kinase drug targets library
Content: genes that change under drugs that target the kinase (L1000)

Genes (460):
SORD, TLE1, SNRPE, ZNF395, PEG10, CDKN1C, SPR, IGHM, SNRPD3, PHLDA1, PDLIM3, LGALS3, LARP6, DEPTOR, C1RL, GMDS, S100A12, FZD2, HOXA10, SNRNP25, MAFF, RYBP, MCL1, MICAL2, IGHMBP2,
BCL11B, LMO4, DST, MEF2C, PRC1, GALNT1, ME2, GDE1, CYP3A5, GABRP, PDE4C, KRT13, USP6NL, EPN2, METRN, AQP3, KLF4, MBP, SFRP1, GUCY1B1, NR4A3, SGK1, IFI16, EGR1, IRAK1,
MMP12, SDC2, RELB, KRT23, INSIG1, DKK1, NFIL3, COL10A1, CR2, TRIM13, ATP6V0E1, CD93, PGF, RGS2, PDGFRA, TFPI2, CRYBG1, CD70, CXCL2, HES1, LEF1, ZNF721, IFI44L, OPTN, ASPH,
ACO1, MXI1, TPPP3, IFI44, VEGFA, PEG3, HSPA6, BIRC3, HDAC9, ATF4, TRAPPC2L, PTN, SRC, S100A7, ANXA1, EIF5, S100A9, NDN, SAT1, AEBP1, S100A11, SELENBP1, YWHAE, HBD, TUBB6,
DNAJB4, IL1R1, ALDH3A2, SPARC, MYO6, POLR2G, ATP8B1, ELOB, HEY1, CXCL12, CYFIP2, PRKAR2B, DLGAP5, NTS, DUSP6, MT1H, SLCO4A1, RPS4Y1, ADGRL2, NR4A1, MYL9, AHNAK, TRIM2, CDKN1B, IGLL1,
IL6, MGP, WARS1, SPATS2L, DUSP5, SLC37A4, PERP, VASP, IER5, ETS1, GFOD3P, TNFSF10, SPRY2, CHI3L1, ADGRE5, IDI1, PSMD10, JCHAIN, STK38L, IDH1, ZNF586, CYP51A1, FCMR, EIF1AX, BACE2,
SLC26A2, SON, DNAJC10, VLDLR, NEDD4L, FADS2, LRRC8D, IRF8, SFN, LIMCH1, NDUFB6, RNF14, RAP2A, ZNF365, KRT81, TRIM14, IQGAP1, ROBO1, LIMS1, RBM3, CHEK2, FOSB, CEBPB, MMP11, RRAS2,
EIF4G1, DCN, COL11A1, SAMM50, GLS, CCND2, MT1G, ITGBL1, TGFB2, NMU, MREG, COX7B, AKAP13, PLPP1, GRHPR, GADD45A, ADGRG2, ATF3, TES, RARRES2, SLC38A1, ZNF160, RIPK2, LRRFIP1, GSTM3,
S100A6, CA4, TNFRSF12A, NBPF10, DUSP14, HINT1, IFITM1, S100A10, DMAC2L, SLC39A14, LAMB3, SLCO3A1, RNF167, TEX10, AASS, KLF10, F2RL1, IGFBP5, MT2A, SH3BGRL, EGFR, TOX3, IFIT1, NES, TMEM176B,
ARHGAP29, NEFH, ATP5PO, SPINT2, SIRT3, CYP1B1, IRF7, FAM107A, KLF6, IL32, SCD, BRD4, IFITM2, CAV1, TM7SF2, CLU, AGO2, SPARCL1, PLK2, DNAJC12, DYRK3, GEM, ACAT2, MT1F, S100A2,
FNDC3B, MAST2, EMP1, PMEL, NPR3, HSPA1A, PRAME, FOS, TNFAIP2, CHIC2, VPS72, LPXN, ENTREP1, NR4A2, HERPUD1, FBN1, SOX9, IFRD1, MAGED1, SLC35E1, UBB, ICAM1, PIR, NDUFC1, PTPRO,
WNK1, HAUS2, CAMKK2, PSMB1, PMAIP1, MT1HL1, CHL1, ISG15, KRT14, MACF1, SLC35A3, GLUD1, STK10, MT1M, FILIP1L, CRYAB, SERINC3, SKIC8, TSPAN3, CYTL1, SLC25A36, DAB2, GNAI1, XIST, DDIT4,
BTG1, MX2, PSMD2, UBE2G1, CCL4, NRIP1, ELMO1, KLF5, CALD1, LMNA, MT1E, AMOTL2, TMEM176A, KHDC4, ZNF611, HACD3, ALCAM, NEFL, IER3, IL13RA2, MIR22HG, HMGCS1, DNAJB1, XBP1, GUCY1A1,
SERPINB3, ANKRD10, DICER1, NISCH, CXCL1, EGR3, ALDOA, TSPAN1, GTF2H5, MMP7, ELF1, ANPEP, EFNA1, CTSK, ABL1, BAG3, PPP1R15A, SLC38A6, PLAC8, UGDH, AOC1, MAGEA3, SRRM2, PER2, HBS1L,
PCYOX1L, TFRC, HBEGF, HERC5, DBI, NIBAN1, DUSP7, EBP, AQP1, VDAC1, COL6A2, MELK, KCTD12, JUNB, NQO1, MYC, CHMP6, GREM1, SEMA3C, ERBB2, LIF, TAGLN2, ATP5PD, ATP2B4, CDC42EP3,
TBX3, CHRNA1, ID1, SERPINE1, GADD45B, MAGT1, CD59, PRKCI, PRRC2C, MX1, PFKFB3, MBNL2, DDX21, TIMP3, FADS1, MSL1, CLDN8, TRIB1, RIOK3, CXCL8, EDN1, PRNP, ATOX1, KRT5, BSCL2,
MTMR9, CREB3L2, HMOX1, KRT17, ENC1, CTSS, SIK1, WSB1, LAMC2, MSMO1, DDIT3, S100A8, HSPA2, USP1, TNIP1, CX3CL1, IMPA2, ADA2, CYB5R1, AGPAT1, DNAJB9, TOP1, NDRG1, ABCA8, PMEPA1,
IER2, KLK6, NFKBIA, PROM1, NDNF, NAP1L3, BMP2, HSPA4, PTX3, NFAT5, B3GNT2, LMCD1, INSR, TACSTD2, CXCL3, NEDD9, DHCR7, EDN3, H2BC8, DUSP1, TJP2, MT1X, PSPH, MYBPC1, FEZ2,
TNFAIP3, PDGFA, TNFRSF10B, ACBD3, PNRC1, PRDX2, PELI1, AMIGO2, CEACAM7, BCL7B

Set: KDR CPC005 HA1E 6H:BRD-K47150025-001-01-2:10
